# BCR

Organism: Homo sapiens
Source: Harmonizome dataset CM4AI KOLF21J CRISPRi Gene Perturbation Atlas
Set type: gene perturbation
Association: gene-gene perturbation associations by differential expression of gene A following perturbation of gene B
Measurement: gene expression by RNA-seq

breakpoint cluster region. A reciprocal translocation between chromosomes 22 and 9 produces the Philadelphia chromosome, which is often found in patients with chronic myelogenous leukemia. The chromosome 22 breakpoint for this translocation is located within the BCR gene. The translocation produces a fusion protein which is encoded by sequence from both BCR and ABL, the gene at the chromosome 9 breakpoint. Although the BCR-ABL fusion protein has been extensively studied, the function of the normal BCR gene product is not clear. The protein has serine/threonine kinase activity and is a GTPase-activating protein for p21rac. Two transcript variants encoding different isoforms have been found for this gene. [provided by RefSeq, Jul 2008] (NCBI Entrez Gene Database, 613)

Increased expression (221):
USH1G, NPAP1, COLEC10, MS4A4A, TMEM176A, NXPH4, MGAM2, SLC35G6, DGAT2L6, SSTR1, SLC6A1, NR1H4, FGF21, P2RY6, COL19A1, PLVAP, GJA4, GJA3, HRH4, PLEKHG7, LURAP1L, PDE6C, MYBPC1, OSR2, LRRC55,
FSCN2, ARPP21, CD68, FOXL2NB, TTLL8, MEIKIN, NUDT18, COPZ2, S100A2, GNAT3, PTGER1, MT3, PDE7B, SLC22A13, BATF, RPE65, TNFSF10, KCNMB1, CA6, REN, BRINP2, NAA11, LOC124900192, CPHXL, CHCT1,
RTL9, CLXN, PLAAT1, DEPP1, VSIR, SELE, PTH1R, CIBAR2, SMIM35, H3C14, CIMIP4, C3orf85, SMIM32, LITAFD, C1orf232, CIMIP3, LOC124903233, RAMACL, GREP1, RAG2, CLDN14, CD300LF, ANXA10, OR51B5, FCGR2A,
IL31RA, TNFRSF19, PTGDR2, CLDN9, PCDHB11, TLE6, GOLGA7B, GZMM, SLC45A2, SIM1, CFAP97, SMLR1, TMPRSS7, LY6K, PNPLA1, ADPRH, CREB3L3, SLC9A4, DNAI2, TMIGD3, DEFB4A, SULT2A1, TRADD, NPFFR1, CD52,
MEFV, ISL2, CHSY3, TIPE2, ZNF80, ADAM2, BPIFB1, ACSM5, PRSS53, PDCD1, SCGB1A1, APOF, DACT3, EBF3, CCDC159, FNDC1, MR1, CNGB3, IGF2, TM4SF19, CLEC18A, SMPD1, SLC17A6, BTG4, GOLGA8H,
RIIAD1, DMRTB1, CFH, NLRP14, GAS2L2, GPR150, LY96, TAPBPL, TF, RBM20, NTN5, NR5A1, F13B, DAW1, MYLK2, ALDH3A1, BCL2A1, CSF3R, SLC10A5, CTRL, LY6G6D, FUT3, AQP10, PTPN7, ST8SIA4,
TGM6, OR51I2, PRSS21, OR10G8, DCST1, CHRDL1, HES2, RGR, RASSF6, LDHC, EPO, C9orf50, ABCA4, HIC1, CMPK2, SLC37A2, ANKRD33, NAA30, RASGRF1, BHLHE40, GTF2A1L, EFHB, ERAS, DARS1, CLTRN,
MACC1, RTL8B, CAMSAP3, GTF2F1, ARHGEF38, TRPS1, CCDC92, NLRP10, PECAM1, LRP1B, CCDC80, POLE3, WTAP, PERP, WDR76, STOX2, B3GALT5, ATG13, WARS2, EIF3M, TAGLN, AP2M1, MAP3K1, FANCM, LSM2,
SOCS4, SLC9A9, DOCK6, KLRB1, PAQR3, ATP5PF, SIT1, ARRDC1, ATG16L1, POLR2D, ZSWIM9, FYRD1, UPP2, SLC12A6, PIP4P1, SPINK5, ATF7, CLEC4A, ZNF165, ARID3B, KLF7

Decreased expression (107):
FKBP4 PCDHB5 RCN3 MANBA ZNF23 FRMPD2 PLAGL1 SVIL PAWR TFF3 C5AR1 ZDHHC8 SYNDIG1L LOC124904542 DHFR2 ATL1 RETREG1 MYLK4 AGFG1 MOG KBTBD11 BCAS1 CASR INCA1 PLXNA4
C1QL1 SERGEF MAEA SERPINE2 ZRANB1 ACADVL TMEM242 RERG ACE SLC14A2 CNOT6 AP4B1 FBXO48 NCF2 SHLD2 UPB1 MGAM PRRT4 NOD2 TMPRSS6 SPMIP3 GDPD4 TMIE TP73 RXFP1
SCN7A NPPC DDTL SYT15 RGPD5 PTH2 EPHA10 PLAC8 MOS SCNN1D SLA ZNF675 DES PSMD13 HIPK4 KCNA2 USP35 FGFR1 SLC5A11 YTHDC1 ILK MAZ IQSEC1 NHERF2 RAB33B
OTUB2 FAM228B VAC14 ING2 NDST2 SNX9 KCNV2 LRP1 XKR9 LDHD PPP4R1 CACNB3 JUNB GPNMB TLCD3B NEK5 CCDC183 C17orf67 C10orf88 SERPING1 PIMREG NHLH2 TSN INAVA TACR3
UVRAG USE1 METTL26 FNTA CD24 TNFRSF10C HSPA5
